Set: ML264_NCI-H460
Species: Homo sapiens
Database: Harmonizome dataset Tahoe Therapeutics Tahoe 100M Perturbation Atlas
Description: ML264 perturbation in NCI-H460 cell line (Tahoe Therapeutics)
Set type: drug perturbation
Association: gene-drug perturbation associations by differential expression of gene following drug perturbation
Measurement: gene expression by RNA-seq

Increased expression (100):
HSP90B1 CD55 TPT1 MCL1 HERC4 KYNU EEF1A1 SMOC1 EEF2 ABL2 GBE1 HNRNPA2B1 PITPNC1 SPTBN1 ZSWIM6 INTS6 SQSTM1 HSP90AA1 FMNL2 TM4SF1 PM20D1 ARIH1 AKAP13 SLC2A3 BZW1
ENO1 CANX EXT1 RPS12 ATP2B1 HNRNPA1 EZR DYNC1H1 DST CTBP2 PDLIM5 RPS8 SMAD2 ANXA1 HSPA8 SH3KBP1 ESYT2 HIVEP2 CDH13 PCBP2 PPP1R15A TGFBR1 BMP6 SPTAN1 GFPT1
ERO1A FAM107B HSP90AB1 RPS2 ATP1B3 GAPDH DOCK4 ADARB2 PRELID2 CTIF AGTPBP1 DSCAM IQGAP1 CD44 FNIP1 BNIP3L VCL APLP2 PRKN CREB3L2 P3H2 MACF1 OXSR1 P4HA1 TNFAIP3
AKAP12 RPS17 ATXN1 RPL37A TENM2 HSPA9 RABGEF1 DNAJC5 PABPC1 NR3C1 NPM1 RPS6 ERRFI1 BRD2 MYH9 NDRG1 FAM168A FNDC3A GOLGB1 RAD51B STC1 ANXA2 P4HB HUWE1 NT5C2

Decreased expression (100):
PDE4D, FN1, EFNA5, CDH11, PLCB1, SEMA3A, ZC3HAV1, TMSB10, NAMPT, CYP1B1, SPOCK1, SMYD3, COL5A2, ADAMTS6, RBMS3, SLC7A11, NRCAM, PDE3A, TXNRD1, CSGALNACT1, PTPN12, NALF1, GDA, NEK7, PBX1,
PTGR1, PSD3, RTN1, SCN3A, NUCKS1, BCAS3, SLC39A8, NCKAP5, CDC42BPA, DPYD, OSMR, PLEKHA5, RTN4, ANK3, LAMB1, KIAA0825, TGFBI, SLC7A2, SRPK2, RASSF8, PCBP3, COL4A5, SERPINB2, LUC7L3, AKR1C1,
PDE1C, EPB41L3, ITGBL1, NF1, TFPI, ADGRB3, ZMYND8, PDE7B, MFF, CTSC, ABCC2, TRIO, TMX4, AP1S3, AOPEP, COL8A1, AFG2A, MAML2, S100A6, TBC1D19, SLC25A37, PNISR, WARS1, MAP3K2, DLGAP1,
GPRIN3, FRMD4B, ANTXR1, NCOA7, DDX60, THOC2, TOMM20, PTEN, ENAH, CENPF, RAI1, CTNND2, MAP4K4, MDM2, TNPO1, AGFG1, SEMA3D, PRRC2C, COL4A6, TCERG1, SRGN, TBXT, PLCB4, NPAS2, NCAM2
